Perturb_3689_KD_NUF2_SRP352847
Homo sapiens, Harmonizome dataset PerturbAtlas Signatures of Differentially Expressed Genes for Gene Perturbations

KD perturbation targeting NUF2 in clear cell renal cell carcinoma cell 769-P cell line (Study accession: SRP352847) (PerturbAtlas)

Set type: gene perturbation
Association: gene-gene perturbation associations by differential expression of gene A following perturbation of gene B
Measurement: gene expression by RNA-seq

Increased expression (100):
CHST14, TPM4, PERP, CDK14, CASP7, TM4SF1, MESD, ZNF664, HABP4, ZDHHC16, SETD7, PMP22, GANAB, THBS1, TUFT1, ZW10, ATRNL1, CARD11, GLE1, MRFAP1, ITGB4, OGFR, ADAM15, REEP5, PADI3,
G3BP2, ME1, SDC2, FAM32A, POLR2D, ENSA, BICD2, NDUFS2, STX12, KIF3C, IFI16, TOMM22, PRSS23, MSRB3, MRFAP1L1, GLI2, R3HCC1, PRDX4, MLF2, COL6A3, DOCK4, RCC1L, ENC1, ICMT, PCNX3,
WBP4, MAP4K4, TLE5, DLG5, RNF182, PLA2G12A, SKA2, STX2, EIF3F, ERO1A, ECE1, C9orf78, DENND5A, EXTL3, KIF1C, RGS19, ELFN2, PRMT6, PITX3, RRBP1, FNBP1, UBP1, OSBPL5, DENR, TGFA,
KLHDC3, MARVELD1, ZSWIM9, NUDCD3, ADAM12, TTC33, MFN1, FOXP4, CLIP1, KIF9, ZNF629, SF3B2, CDK16, SP100, SGK1, TLK2, SLC22A3, TRIM22, TBC1D9B, TRAF3, UNC45A, SAMD9L, SYNPO, TRIM5, DHX58

Decreased expression (100):
RRAD, HMGA2, GPAT3, PPP2R1B, DDAH1, NUF2, ABHD2, GGT1, RBM47, SNN, DCPH1, NEFL, SORBS1, PRSS8, TMEM64, MMD, TPRN, TMEM185B, TMEM165, NEU1, RHEB, NEB, NID1, SLC26A1, ORAI1,
IL6ST, IGF2BP3, NFKB2, SLC25A45, HOOK1, METRNL, SPHK1, DAGLA, GSKIP, DUSP5, YEATS4, SLC35D2, EPB41L4B, NR0B2, TMED5, DCAF12, HES6, RPS6KA5, GSR, PAPLN, ISOC1, CCND1, MEGF9, RBMS1, PGM2,
SLC45A4, BTBD3, BMP2K, NNT, COQ8A, IRF2BP2, SNX25, STS, ZMIZ1, FOXN2, LRRC1, NFKBIE, PTPN3, GXYLT1, TMED4, RNF38, RHOB, TM4SF19, LMBR1L, LRRC75B, ATP6V0B, LAPTM4A, FYN, CUL4B, DEK,
LAMP2, ATP13A3, TLNRD1, CD83, TRNP1, GPR180, TBC1D20, VIL1, PLSCR4, DPP4, SIKE1, PAQR3, WDR82, ABCB9, CDKN1C, PHAX, SLC6A17, HEG1, PDP2, ZNF697, MTFR1, GPCPD1, ATL2, EMX1, CMTM4
